Gene set: pioglitazone-7528
Species: Homo sapiens
Database: Harmonizome dataset CMAP Signatures of Differentially Expressed Genes for Small Molecules
Set type: small molecule perturbation
Association: gene-small molecule associations by differential expression of gene following small molecule perturbation
Measurement: gene expression by microarray

Increased expression (96):
ABHD6 ADCY1 ADM AKR1C1 ANGPTL4 APBB2 AQP3 ARHGAP26 BATF3 BHLHE41 CACTIN CCNA1 CCPG1 CHST11 CIB2 CITED2 CLN8 DGCR2 DGCR8 DMBT1 DTX4 DVL3 EIF1 EIF3M ELOVL4
EMP1 EN2 ERN2 FA2H FABP4 FH FKBP10 GNAZ GPALPP1 HS3ST3A1 IFI44L IGHG1 IL15RA IL1B JAG2 JUN KCTD12 KDM7A KRT6A LAMA4 LINC00260 LPCAT4 LPIN1 LRRN2 LYPD3
MAL METTL25B MINK1 MPP3 MRPS12 MTAP MYC NFKBIL1 NSUN6 OAS1 OASL OR7E47P ORAI2 PCDH1 PDLIM4 PHLDA3 PLIN2 PRKCD PTGES PUS7L RAB11B RGS4 RHOB RPL35A SCN9A
SDC2 SIK1 SLC30A1 SLC9A2 SMARCD3 SNAPC2 SNCA SRF STK10 TBC1D30 TEDC2 TFF2 THBS3 TMEM47 TRAPPC14 TSC22D4 VPS13A WAS WT1 ZC3H7B ZDHHC14

Decreased expression (97):
ZNF8, H1-0, IL33, ARID3A, ASAP2, PPARG, COL5A2, EAF2, IFT81, PLCD1, ZNF227, CRYGC, DBNDD1, GPATCH2, NRAS, ADGRG6, PARD6A, KIAA0319L, INAVA, GTF2I, CRYL1, ERMAP, NME5, CSRNP3, ST3GAL5,
IFIT1, BHLHE40, CCN2, CBL, ZFHX2, CXCL1, LRRC61, FER, GLT8D2, SH3BGR, ALOX12P2, IRF2, CTAGE9, RCAN3, NPFFR1, SERPINB7, PLK2, CD82, SPRY1, ABI3BP, GRPR, RNF43, LRRC49, LMNB1, LOC730101,
PLEKHA2, FARP2, RPS17P5, HCG4, ZNF675, FZD8, GSTCD, OCLN, ORC1, BDNF, CCN1, FURIN, NUP62CL, ATAD2B, NAP1L2, HERC2P3, CTC1, HP1BP3, CPEB1, ZNF573, BMERB1, SHROOM2, MCTP1, TINF2, EYA4,
APOL6, EIF5A2, FGD6, TPST1, CRYZ, GDAP1, ID3, CWF19L1, CXCL8, CTSO, ADPRM, JCAD, PLAU, CCDC186, BRIP1, HDAC7, RAB23, IL18, H2BC4, MRAS, ZFP69B, ARID5B
